Genes Down-Regulated In HD Markers In Human Motor Cortex (HG-U133B) E-AFMX-6
Mus musculus, Enrichr library HDSigDB Mouse 2021

Study: E-AFMX-6
Set type: gene signatures collected for Huntington's disease research
Resource: https://www.hdinhd.org/

Genes (139):
- Abhd6 (abhydrolase domain containing 6)
- Acly (ATP citrate lyase)
- Actb (actin, beta)
- Arhgdia (Rho GDP dissociation inhibitor alpha)
- Arpc4 (actin related protein 2/3 complex, subunit 4)
- Atp2b2 (ATPase, Ca++ transporting, plasma membrane 2)
- Atp6v1a (ATPase, H+ transporting, lysosomal V1 subunit A)
- Atp6v1c1 (ATPase, H+ transporting, lysosomal V1 subunit C1)
- Atrnl1 (attractin like 1)
- B3galnt1 (UDP-GalNAc:betaGlcNAc beta 1,3-galactosaminyltransferase, polypeptide 1)
- Bcap29 (B cell receptor associated protein 29)
- Camkk2 (calcium/calmodulin-dependent protein kinase kinase 2, beta)
- Cct2 (chaperonin containing TCP1 subunit 2)
- Cdk14 (cyclin dependent kinase 14)
- Cdr1 (cerebellar degeneration related antigen 1)
- Cited2 (Cbp/p300-interacting transactivator, with Glu/Asp-rich carboxy-terminal domain, 2)
- Clcn4 (chloride channel, voltage-sensitive 4)
- Copa (coatomer protein complex subunit alpha)
- Cpd (carboxypeptidase D)
- Cplx2 (complexin 2)
- Cyp26b1 (cytochrome P450, family 26, subfamily b, polypeptide 1)
- Cyria (CYFIP related Rac1 interactor A)
- Dlg1 (discs large MAGUK scaffold protein 1)
- Dnm1l (dynamin 1-like)
- Dpy19l1 (dpy-19 like C-mannosyltransferase 1)
- Dusp3 (dual specificity phosphatase 3 (vaccinia virus phosphatase VH1-related))
- Exoc5 (exocyst complex component 5)
- Fgf12 (fibroblast growth factor 12)
- Fhl1 (four and a half LIM domains 1)
- Foxp1 (forkhead box P1)
- G3bp2 (G3BP stress granule assembly factor 2)
- Gabra5 (gamma-aminobutyric acid type A receptor subunit alpha 5)
- Gabrb3 (GABRB3, gamma-aminobutyric acid type A receptor subunit beta 3)
- Gad1 (glutamate decarboxylase 1)
- Gas7 (growth arrest specific 7)
- Gdap1 (ganglioside-induced differentiation-associated-protein 1)
- Gde1 (glycerophosphodiester phosphodiesterase 1)
- Glrb (glycine receptor, beta subunit)
- Gls (glutaminase)
- Gnb1 (guanine nucleotide binding protein (G protein), beta 1)
- Gnb5 (guanine nucleotide binding protein (G protein), beta 5)
- Grem1 (gremlin 1, DAN family BMP antagonist)
- Grin2a (glutamate receptor, ionotropic, NMDA2A (epsilon 1))
- Grsf1 (G-rich RNA sequence binding factor 1)
- Gucy1b1 (guanylate cyclase 1, soluble, beta 1)
- Hacd3 (3-hydroxyacyl-CoA dehydratase 3)
- Hmgcs1 (3-hydroxy-3-methylglutaryl-Coenzyme A synthase 1)
- Hsd11b1 (hydroxysteroid 11-beta dehydrogenase 1)
- Hspa8 (heat shock protein family A (Hsp70) member 8)
- Idh3a (isocitrate dehydrogenase 3 (NAD+) alpha)
- Ids (iduronate 2-sulfatase)
- Igfbp2 (insulin-like growth factor binding protein 2)
- Inpp4a (inositol polyphosphate-4-phosphatase, type I)
- Itpr1 (inositol 1,4,5-trisphosphate receptor 1)
- Jph3 (junctophilin 3)
- Kcnab1 (potassium voltage-gated channel, shaker-related subfamily, beta member 1)
- Kcnab2 (potassium voltage-gated channel, shaker-related subfamily, beta member 2)
- Kcnk1 (potassium channel, subfamily K, member 1)
- Laptm4b (lysosomal-associated protein transmembrane 4B)
- Lgals8 (lectin, galactose binding, soluble 8)
- Mag (myelin-associated glycoprotein)
- Map1b (microtubule-associated protein 1B)
- Map2 (microtubule-associated protein 2)
- Map2k4 (mitogen-activated protein kinase kinase 4)
- Mapk1 (mitogen-activated protein kinase 1)
- Mapk8ip1 (mitogen-activated protein kinase 8 interacting protein 1)
- Mbnl2 (muscleblind like splicing factor 2)
- Mfsd6 (major facilitator superfamily domain containing 6)
- Mog (myelin oligodendrocyte glycoprotein)
- Napg (N-ethylmaleimide sensitive fusion protein attachment protein gamma)
- Ndrg3 (N-myc downstream regulated gene 3)
- Nnt (nicotinamide nucleotide transhydrogenase)
- Nrep (neuronal regeneration related protein)
- Nrxn1 (neurexin I)
- Nsg1 (neuron specific gene family member 1)
- Nudt21 (nudix hydrolase 21)
- Nudt4 (nudix hydrolase 4)
- Pafah1b1 (platelet-activating factor acetylhydrolase, isoform 1b, subunit 1)
- Pak1 (p21 (RAC1) activated kinase 1)
- Pcdh7 (protocadherin 7)
- Pcdhga10 (protocadherin gamma subfamily A, 10)
- Pcdhga11 (protocadherin gamma subfamily A, 11)
- Pcdhga12 (protocadherin gamma subfamily A, 12)
- Pcdhga3 (protocadherin gamma subfamily A, 3)
- Pcdhga5 (protocadherin gamma subfamily A, 5)
- Pcdhga6 (protocadherin gamma subfamily A, 6)
- Pcsk1 (proprotein convertase subtilisin/kexin type 1)
- Pgk1 (phosphoglycerate kinase 1)
- Picalm (phosphatidylinositol binding clathrin assembly protein)
- Plcl2 (phospholipase C-like 2)
- Ppm1e (protein phosphatase 1E (PP2C domain containing))
- Prepl (prolyl endopeptidase-like)
- Prkar1a (protein kinase, cAMP dependent regulatory, type I, alpha)
- Prpf4b (pre-mRNA processing factor 4B)
- Prps1 (phosphoribosyl pyrophosphate synthetase 1)
- Prune2 (prune homolog 2)
- Psen1 (presenilin 1)
- Rab1a (RAB1A, member RAS oncogene family)
- Rab5a (RAB5A, member RAS oncogene family)
- Rab6a (RAB6A, member RAS oncogene family)
- Rab6b (RAB6B, member RAS oncogene family)
- Rap2a (RAS related protein 2a)
- Rap2b (RAP2B, member of RAS oncogene family)
- Rasgrf1 (RAS protein-specific guanine nucleotide-releasing factor 1)
- Rgs4 (regulator of G-protein signaling 4)
- Rnf14 (ring finger protein 14)
- Rsrp1 (arginine/serine rich protein 1)
- Rtca (RNA 3'-terminal phosphate cyclase)
- Scamp1 (secretory carrier membrane protein 1)
- Scarb2 (scavenger receptor class B, member 2)
- Scn2b (sodium channel, voltage-gated, type II, beta)
- Slc39a6 (solute carrier family 39 (metal ion transporter), member 6)
- Slc8a1 (solute carrier family 8 (sodium/calcium exchanger), member 1)
- Snap25 (synaptosomal-associated protein 25)
- Sort1 (sortilin 1)
- Spock2 (sparc/osteonectin, cwcv and kazal-like domains proteoglycan 2)
- Spock3 (sparc/osteonectin, cwcv and kazal-like domains proteoglycan 3)
- Srpk2 (serine/arginine-rich protein specific kinase 2)
- Stmn3 (stathmin-like 3)
- Syn2 (synapsin II)
- Synj1 (synaptojanin 1)
- Syt1 (synaptotagmin I)
- Timm17a (translocase of inner mitochondrial membrane 17a)
- Timm23 (translocase of inner mitochondrial membrane 23)
- Tm6sf1 (transmembrane 6 superfamily member 1)
- Tm9sf4 (transmembrane 9 superfamily member 4)
- Tmeff1 (transmembrane protein with EGF-like and two follistatin-like domains 1)
- Tpd52 (tumor protein D52)
- Trim23 (tripartite motif-containing 23)
- Ttc3 (tetratricopeptide repeat domain 3)
- Tuba1a (tubulin, alpha 1A)
- Tuba1b (tubulin, alpha 1B)
- Uqcrc2 (ubiquinol cytochrome c reductase core protein 2)
- Vamp1 (vesicle-associated membrane protein 1)
- Vamp3 (vesicle-associated membrane protein 3)
- Vdac1 (voltage-dependent anion channel 1)
- Yipf5 (Yip1 domain family, member 5)
- Ywhae (tyrosine 3-monooxygenase/tryptophan 5-monooxygenase activation protein, epsilon polypeptide)
- Zbtb18 (zinc finger and BTB domain containing 18)
